Silenced gene: GPBP1L1
Species: Homo sapiens
Database: CM4AI KOLF21J CRISPRi Gene Perturbation Atlas, Harmonizome

Up-regulated genes (201):
ACE2, ACKR1, ADGB, ADGRA1, ADGRG3, AGBL1, AMER3, AMPD1, ANKRD2, ANKRD33, ANXA13, AQP8, ARL13A, ARMH2, ARPC1B, ASPHD2, B4GALNT2, BHLHA9, BMP3, BSG, C1orf105, C20orf144, CACNA1S, CASQ2, CATSPER3,
CCDC87, CCDC90B, CCR8, CD5, CELA3B, CHSY3, CIMIP3, CLCA1, CLDN24, CNPY2, COL15A1, CPB2, CSTL1, CTSE, CXCR4, CYP2A6, DAO, DHRS7C, DHRS9, DMBT1, DNAJC28, DUSP6, EBLN1, EDDM3A, EGR2,
EHBP1L1, EMX2, EPHA5, ERAL1, ERAP2, ERFL, ERMN, ETHE1, EVI2A, EXOC1L, FAM228A, FBXO47, FGFBP1, FPR1, FTH1, GALE, GALM, GALR3, GATA6, GIMAP8, GIPR, GJA3, GJB6, GLUD2, GM2A,
GOLT1B, GP1BB, GPR22, GPR61, GPRC5D, GPX6, HAAO, HACD2, HDHD3, HLA-G, HMX1, HNRNPD, HORMAD1, HSPB9, IL31RA, IQCF2, IRX1, ISLR, ITGAL, ITIH1, KCNA6, KCNIP2, KCNJ4, KCNT1, LACC1,
LCN12, LGSN, LIPJ, LMTK1, LRRC57, LRRTM2, LYPD3, MAGEB10, MAPK8IP1, MEPE, MFSD1, MIOX, MPLKIP, MRTO4, MS4A15, MUC5B, NXPE1, NXPE2, OLFM4, PACRG, PANK3, PANO1, PAX5, PCDH8, PCDHB16,
PCDHGB1, PFDN5, PITX1, PKD1L3, PKD2L1, PLD1, PNLIPRP3, PPP1R14C, PRDM8, PROP1, PROX2, PRR23A, PRSS57, PSCA, PTGER1, PTGES3, PTPN20, RASGRP1, RASSF4, RAX, RBM24, RIIAD1, S100A14, S1PR1, SEL1L2,
SELENOH, SELENON, SIGLEC11, SLC1A7, SLC6A18, SMARCD1, SMYD1, SPAG6, SPATA3, SPHKAP, SPMAP2L, SSBP3, STX11, SULT1A4, SYT5, TACR2, TAF13, TAF9B, TAGLN, TAS1R2, TAS2R1, TAS2R41, TAS2R5, TCEAL8, TDRD6,
TECR, THEMIS, TIGIT, TIPIN, TLE4, TMEM121, TMEM238L, TMEM271, TPSD1, TREX2, TTC36, TTF1, UBTD2, UBXN7, UCN, USP46, VNN2, WDFY4, WFIKKN2, WNT9B, ZAR1L, ZBTB22, ZNF320, ZNF423, ZNF71,
ZNF839
